Organism: Homo sapiens
Source: Harmonizome dataset CMAP Signatures of Differentially Expressed Genes for Small Molecules
Set type: small molecule perturbation
Association: gene-small molecule associations by differential expression of gene following small molecule perturbation
Measurement: gene expression by microarray

Increased expression (100):
ADAMTS12 ADARB1 AKR1C4 ANGPTL4 APBB1 ARHGEF17 ATXN2L B3GNT3 B9D2 BMP2 BMP8B BRINP2 BTG2 CATSPERB CD58 CDH19 CDK6 CDKN1C CHI3L1 CNGA1 CNTN5 COL10A1 CRYBG2 CST1 CXCR2
DLX4 DST DTNB DUOX1 EDRF1 EFNA5 ENTPD1 ETV1 FAM135A FRMD8 FYB1 GAS7 GK H4C6 HDAC11 HEMK1 HTR7P1 IDS IL1RN IL6 INO80D INPP4A KHDRBS2 KIF5C KLRA1P
LILRB3 LRP1 MARK2 MLXIP MTUS1 MUC4 NPHS2 NRF1 NRP2 NYNRIN P2RY13 PCDH12 PDE4D PDLIM7 PECAM1 PLD1 POU2F2 PROX1 PTPRB PURG RB1 RCE1 RGS11 SLC25A30 SLC4A4
SMAD5 SPIDR SPTB STMN4 SULT1B1 TBC1D30 TBC1D8 TCP10L TCP11L1 TFEC TGFB2 TMT1A TNFAIP6 TNFSF4 TP53I11 TPD52L1 TRGV5 TRMT44 TUBA4B VAX2 VGF VPREB1 WIPI2 ZEB1 ZNF76

Decreased expression (99):
- ABHD17B (abhydrolase domain containing 17B, depalmitoylase)
- ACADS (acyl-CoA dehydrogenase short chain)
- ACADSB (acyl-CoA dehydrogenase short/branched chain)
- ADGRG2 (adhesion G protein-coupled receptor G2)
- ALDH2 (aldehyde dehydrogenase 2 family member)
- ARHGEF16 (Rho guanine nucleotide exchange factor 16)
- BAAT (bile acid-CoA:amino acid N-acyltransferase)
- BTF3P12 (basic transcription factor 3 pseudogene 12)
- C9orf40 (chromosome 9 open reading frame 40)
- CA5BP1 (carbonic anhydrase 5B pseudogene 1)
- CAPN15 (calpain 15)
- CCDC106 (coiled-coil domain containing 106)
- CDH10 (cadherin 10)
- CDK3 (cyclin dependent kinase 3)
- CDKL3 (cyclin dependent kinase like 3)
- CES3 (carboxylesterase 3)
- CORO1A (coronin 1A)
- CPED1 (cadherin like and PC-esterase domain containing 1)
- CREB5 (cAMP responsive element binding protein 5)
- CTDP1 (CTD phosphatase 1)
- CUL9 (cullin 9)
- DLL3 (delta like canonical Notch ligand 3)
- EEF2KMT (eukaryotic elongation factor 2 lysine methyltransferase)
- EPHA4 (EPH receptor A4)
- ERMAP (erythroblast membrane associated protein (Scianna blood group))
- FAM168B (family with sequence similarity 168 member B)
- FAM184A (family with sequence similarity 184 member A)
- FANCC (FA complementation group C)
- FOXN2 (forkhead box N2)
- FSD1 (fibronectin type III and SPRY domain containing 1)
- FURIN (furin, paired basic amino acid cleaving enzyme)
- FUT1 (fucosyltransferase 1 (H blood group))
- GTF2A1 (general transcription factor IIA subunit 1)
- GUSBP3 (GUSB pseudogene 3)
- H2AC15 (H2A clustered histone 15)
- HOXA7 (homeobox A7)
- IKZF5 (IKAROS family zinc finger 5)
- IL17RA (interleukin 17 receptor A)
- IL4R (interleukin 4 receptor)
- IQSEC2 (IQ motif and Sec7 domain ArfGEF 2)
- KRT86 (keratin 86)
- LOC390998
- LRRK1 (leucine rich repeat kinase 1)
- LY6D (lymphocyte antigen 6 family member D)
- MAP3K14 (mitogen-activated protein kinase kinase kinase 14)
- MAP3K3 (mitogen-activated protein kinase kinase kinase 3)
- MECR (mitochondrial trans-2-enoyl-CoA reductase)
- MED9 (mediator complex subunit 9)
- METTL25B (methyltransferase like 25B)
- MGP (matrix Gla protein)
- MICAL3 (microtubule associated monooxygenase, calponin and LIM domain containing 3)
- MNX1 (motor neuron and pancreas homeobox 1)
- MON1B (MON1 vesicular trafficking associated B)
- MOSPD3 (motile sperm domain containing 3)
- MRNIP (MRN complex interacting protein)
- MTA2 (metastasis associated 1 family member 2)
- MX1 (MX dynamin like GTPase 1)
- MYO1F (myosin IF)
- NFKBIL1 (NFKB inhibitor like 1)
- NRTN (neurturin)
- NXPH4 (neurexophilin 4)
- OLFML3 (olfactomedin like 3)
- OSR2 (odd-skipped related transciption factor 2)
- PLEKHM2 (pleckstrin homology and RUN domain containing M2)
- PRELID3A (PRELI domain containing 3A)
- PRSS8 (serine protease 8)
- PTK7 (protein tyrosine kinase 7 (inactive))
- RBFOX1 (RNA binding fox-1 homolog 1)
- RELB (RELB proto-oncogene, NF-kB subunit)
- RGP1 (RGP1 partner of RAB6A GEF complex)
- RPAP1 (RNA polymerase II associated protein 1)
- RTL10 (retrotransposon Gag like 10)
- RWDD2A (RWD domain containing 2A)
- S100A3 (S100 calcium binding protein A3)
- SCAMP5 (secretory carrier membrane protein 5)
- SCGB2A2 (secretoglobin family 2A member 2)
- SERGEF (secretion regulating guanine nucleotide exchange factor)
- SKA1 (spindle and kinetochore associated complex subunit 1)
- SPEG (striated muscle enriched protein kinase)
- STARD3 (StAR related lipid transfer domain containing 3)
- TBC1D17 (TBC1 domain family member 17)
- TCTN1 (tectonic family member 1)
- THAP7 (THAP domain containing 7)
- TMEM53 (transmembrane protein 53)
- TNFRSF8 (TNF receptor superfamily member 8)
- TRPC5 (transient receptor potential cation channel subfamily C member 5)
- TSC22D4 (TSC22 domain family member 4)
- TSSC4 (tumor suppressing subtransferable candidate 4)
- TUT1 (terminal uridylyl transferase 1, U6 snRNA-specific)
- USP19 (ubiquitin specific peptidase 19)
- USP20 (ubiquitin specific peptidase 20)
- ZBTB22 (zinc finger and BTB domain containing 22)
- ZFP30 (ZFP30 zinc finger protein)
- ZNF253 (zinc finger protein 253)
- ZNF358 (zinc finger protein 358)
- ZNF37BP (zinc finger protein 37B, pseudogene)
- ZNF408 (zinc finger protein 408)
- ZNF623 (zinc finger protein 623)
- ZNF747 (zinc finger protein 747)

Set: flutamide-4539
